SDC1
Homo sapiens, Harmonizome dataset LINCS L1000 CMAP CRISPR Knockout Consensus Signatures

syndecan 1. The protein encoded by this gene is a transmembrane (type I) heparan sulfate proteoglycan and is a member of the syndecan proteoglycan family. The syndecans mediate cell binding, cell signaling, and cytoskeletal organization and syndecan receptors are required for internalization of the HIV-1 tat protein. The syndecan-1 protein functions as an integral membrane protein and participates in cell proliferation, cell migration and cell-matrix interactions via its receptor for extracellular matrix proteins. Altered syndecan-1 expression has been detected in several different tumor types. While several transcript variants may exist for this gene, the full-length natures of only two have been described to date. These two represent the major variants of this gene and encode the same protein. [provided by RefSeq, Jul 2008] (NCBI Entrez Gene Database, 6382)

Link: https://ncbi.nlm.nih.gov/gene/6382
Set type: gene perturbation
Association: gene-gene associations by differential expression of gene A following perturbation of gene B
Measurement: gene expression by L1000 assay

Increased expression (250):
ZDHHC6, S100P, NEBL, TARP, CXCL12, MAP7, EPHB2, ALCAM, SERPINE2, HMGCS2, GPX2, FAR2, ARPP19, IRS2, SELL, LXN, SPOCK1, ABLIM1, RGS1, GLOD4, CNTN1, CEMIP, PLA2G2A, LPXN, FXYD3,
PRUNE2, KYNU, RNASE6, CD69, MSRB2, TGFBI, MYB, ALDH1A3, ANO10, GPR183, IL2RG, SORD, RCAN1, H1-0, PPP3CA, RELB, SNCA, ACSL5, ICA1, PCTP, CDC42EP3, MB, LMCD1, TTN, TPD52L1,
AOC1, CREB3L1, ERAP2, RALB, PDE4B, BCL2A1, SLC1A4, COG7, IDI1, PTPRD, NAV3, IKBKE, PLP1, FAM171A1, LCP2, RBKS, EREG, RPS6KC1, THBS2, TMEM158, FOSB, TNFAIP3, PTP4A1, GOLM1, KLF9,
RHOBTB3, LGALS13, FOSL2, INHBA, PTRH2, GLIPR1, PLEK2, DNAJC12, JUNB, TADA2A, TP53I3, RUBCNL, HPGD, LTF, RNASE3, LCN2, PADI2, IGFBP5, CST7, SLC26A2, CSTA, ALOX5AP, KCNE4, MTARC1, SAT1,
RRAGD, KLF4, COX15, IGFBP4, ZBTB18, GPM6B, AIF1, MAFF, AK1, PLAUR, TIMM9, PHYH, AKT3, HTRA1, ESRP1, MBOAT2, SULF1, AGR2, TEX2, COPZ2, CTSS, SLC27A2, AOX1, PRKCH, TMEM176A,
PEA15, VCAN, GNA14, MICAL2, PDZRN3, MEN1, MSMO1, PIEZO2, NOX1, REPS2, PHLDA2, ADAM12, NDRG2, FOS, ATP8A1, PIP4K2A, GRIA2, SMS, ZMAT3, ALDH3A2, NRCAM, SYNE1, CTSG, TNIK, CMAHP,
TM9SF3, RAB32, UBA7, PDIA3, TRIM16, RPS4Y1, CLDND1, CCL20, RHOB, AGT, GALNT7, MPHOSPH8, ALDH3A1, DACH1, PCYOX1L, CEP15, TRMT2B, STAM, SPRY2, EGR3, DNAJB9, PACSIN3, FYB1, NGRN, BASP1,
JAG1, UBL3, GATM, SLC2A1, CA12, RAB23, ARF4, CD3D, PCP4, SFRP4, GOLIM4, TGIF1, GLUD2, FERMT1, SRD5A1, TNC, EAPP, DHX32, PSD3, STON1, FAS, ZNF430, SATB2, NR1D2, DACT1,
DNASE1L3, NOC3L, SPOCK2, TMEM176B, QKI, NIPSNAP1, MGST2, LCK, PHIP, PLEK, ENO3, ERG28, DEPTOR, PDE4D, ACTC1, MAP3K5, ITPKB, DUSP1, AHI1, DHTKD1, CALB1, YIPF1, GARS1, SCG5, CEACAM5,
SH3YL1, LPAR1, EVI2A, EPB41L4B, BABAM2, GALNT12, C1S, RNFT1, HLA-F-AS1, CYP2J2, GSTZ1, TFF1, ANOS1, GLUD1, RAD23B, GCA, CD200, GPA33, APOC1, SERINC5, WSB2, MID1IP1, RIOK3, HCLS1, ZNF652

Decreased expression (250):
GAPDH, SYNGR3, AMDHD2, CASP10, TFPI, VTCN1, CD40, XIC, KLK5, PLK1, PROM1, SFTPB, SCGB2A2, IGF2BP3, TIMM22, MECOM, DEPP1, CX3CL1, CFD, PTP4A3, CYP26B1, ARG2, MYBL1, EEF1A2, MSX1,
LPCAT1, CEBPA, ADGRG6, LY6E, SLC3A1, ISYNA1, CRABP2, DBN1, ADIPOQ, PTK2, SLC25A6, MTCL1, FGFR1, MYH10, ESR1, LAPTM4B, JUP, FOXF2, SCGB1D2, CAV1, SCGB2A1, POU2AF1, NSG1, SLC6A14, FGFR3,
FOLR1, DPP4, TFAP2C, GNLY, FASN, SST, AKR7A2, ZC3HAV1, ISG15, COL18A1, PXDN, NKX2-2, MAMLD1, AGRN, SIRT3, RBM38, FBLN2, STC2, TENT4A, NMU, RAB11FIP1, ALDH1A2, HIC2, CRIM1, JAG2,
TXNIP, SCGB1A1, PCOLCE2, ANO1, SFTPD, FXYD2, CYP4B1, RNASE1, MICB, LAMA5, PAX5, OXTR, MAGEA12, KRT15, LEP, ZNF512B, GCHFR, KCNK3, DYNLT1, NXN, DNMT3A, CCL8, SDHA, MCAM, NPY1R,
COL6A2, PCSK1N, PLIN1, TGFB1, PCK1, POLR2D, KLF13, SLC6A8, NELL2, GLDC, PNPLA2, GAS6, EFNA1, GRP, PDZK1IP1, IGFBP1, NBEA, PTGER3, BST2, ANXA4, KIF14, HMGN3, OBSL1, SSR4, PNMA8A,
TNFSF10, BAD, PLAAT1, SFTPA2, HIP1R, DPT, GSE1, VEGFB, PPP1R1A, ESM1, SHCBP1, BCAP31, SEZ6L2, AQP1, PBK, PDPK1, SOX17, DESI1, AMIGO2, PRKAR2B, MAGEA1, CAV2, PLAAT3, SH2B3, PENK,
KRT19, NAA40, UCP2, ASPM, NKX2-1, PRKD2, HEBP2, ELOVL4, RRM2, LYPD1, PLA2G1B, GABRP, ZNRD2, FUT1, KIF18A, SUB1, EFNB3, VAMP8, KCNJ16, CGA, ARNT2, PCBP2, TFAP2A, CLIC3, DNMT1,
NLGN1, CXCL14, RAI2, BCHE, SLC12A7, KLHL23, RRAS2, PGF, KRT14, MAGEA4, SLC34A2, TLE2, LY6H, NDC80, TMT1A, DEFB1, GPS1, TSPAN13, ZBED1, ABCB9, GPR17, CDKN2C, KRT17, FRZB, LEPROT,
DRAM1, PLXNA1, ETV5, PCGF3, APOD, DENND1B, CLEC3B, SNCG, CYB5R3, TM4SF4, SPC25, CLEC2B, APOB, LDLRAD4, RASGRP1, MAP9, MAEA, RREB1, RBM47, ZDHHC11, DLL3, AP2A2, SNX10, SCUBE2, MMP16,
TMPRSS4, PXDC1, PPL, TOR4A, NPLOC4, RBBP8, GRAMD1C, MDK, DSP, FAM50A, SDHAP1, WASF1, CSPG5, EFHD1, STIP1, SPON2, RPL10A, EIF3E, ANGPT2, DUSP9, TESK1, TYMS, PFKL, PTPN13, SDC4
